CPC005 A549 6H-trifluoperazine dihydrochloride-10.0
Homo sapiens, Enrichr library LINCS L1000 Chem Pert

Set type: genes differentially expressed after treatment with a drug or compound
Resource: https://clue.io/

Up-regulated or higher (17):
- SLC3A2 (solute carrier family 3 member 2)
- FRMPD1 (FERM and PDZ domain containing 1)
- PLXNA1 (plexin A1)
- CASP6 (caspase 6)
- CA14 (carbonic anhydrase 14)
- ADCY9 (adenylate cyclase 9)
- SIKE1 (suppressor of IKBKE 1)
- PTK2B (protein tyrosine kinase 2 beta)
- RIMS2 (regulating synaptic membrane exocytosis 2)
- PROS1 (protein S)
- SLC30A10 (solute carrier family 30 member 10)
- RPL18 (ribosomal protein L18)
- STK10 (serine/threonine kinase 10)
- SERPINB3 (serpin family B member 3)
- CYP2E1 (cytochrome P450 family 2 subfamily E member 1)
- SLC38A6 (solute carrier family 38 member 6)
- PKLR (pyruvate kinase L/R)

Down-regulated or lower (4):
- ARID5B (AT-rich interaction domain 5B)
- HOXB8 (homeobox B8)
- CLDN7 (claudin 7)
- DPYSL4 (dihydropyrimidinase like 4)
